Gene list: Carbidopa (monohydrate)_H4
Species: Homo sapiens
Database: Harmonizome dataset Tahoe Therapeutics Tahoe 100M Perturbation Atlas
Description: Carbidopa (monohydrate) perturbation in H4 cell line (Tahoe Therapeutics)
Set type: drug perturbation
Association: gene-drug perturbation associations by differential expression of gene following drug perturbation
Measurement: gene expression by RNA-seq

Increased expression (100):
NDRG1, HSPA5, FAM13A, NAMPT, CXCL8, HSP90AB1, STC1, DGKD, P4HA1, GAPDH, HELZ, PABPC1, RTN4, ERO1A, CANX, TXNIP, GARS1, MDM2, FNDC3B, ATP13A3, SMAD3, ZNF395, UBA6, OGA, AVL9,
MAP1B, GOLGA4, DLG1, GBE1, MAP4K4, ETS1, ELL2, SBF2, ANKRD11, SNX13, KMT2E, AP3B1, PLOD2, USP3, MT1X, COG5, SETD5, MXI1, SLC7A11, KDM3A, TNFRSF10B, BIRC6, LMAN1, COPA, CLTC,
ANKRD17, ERRFI1, KLF7, RLF, MAP3K2, LRRC49, SKIC3, RBPJ, ANKRD28, STK17A, PHF21A, HIF1A, PTPN14, TXNRD1, IGF2BP3, PIK3C3, INSIG2, TFG, SEC24D, COPB1, RBM39, STK17B, SLC2A3, DDIT4, MARCHF6,
ZNF292, TRA2A, HILPDA, HOOK2, ABCA1, PIK3C2A, HERC3, ANO6, NOP58, FXR1, PJA2, DEPP1, SPRED2, TNKS, SFXN1, RAB6A, LSM14A, PTPN12, BNIP3L, TM9SF3, NIPBL, USP47, RARS1, GLS2, HSPD1

Decreased expression (100):
- IGFBP3 (insulin like growth factor binding protein 3)
- NALF1 (NALCN channel auxiliary factor 1)
- FN1 (fibronectin 1)
- HLA-B (major histocompatibility complex, class I, B)
- TMSB10 (thymosin beta 10)
- ZC3HAV1 (zinc finger CCCH-type containing, antiviral 1)
- B2M (beta-2-microglobulin)
- PDE4D (phosphodiesterase 4D)
- TPT1 (tumor protein, translationally-controlled 1)
- IGF2 (insulin like growth factor 2)
- TGFBI (transforming growth factor beta induced)
- VIM (vimentin)
- COL6A3 (collagen type VI alpha 3 chain)
- HLA-A (major histocompatibility complex, class I, A)
- GRB10 (growth factor receptor bound protein 10)
- MT2A (metallothionein 2A)
- ENO2 (enolase 2)
- ACTG1 (actin gamma 1)
- SEMA3A (semaphorin 3A)
- POTEF (POTE ankyrin domain family member F)
- RPL37A (ribosomal protein L37a)
- IGFBP5 (insulin like growth factor binding protein 5)
- RPS8 (ribosomal protein S8)
- PRSS23 (serine protease 23)
- ZNF804A (zinc finger protein 804A)
- NAV1 (neuron navigator 1)
- RPL35A (ribosomal protein L35a)
- NLGN1 (neuroligin 1)
- VCL (vinculin)
- SERPINE1 (serpin family E member 1)
- CLMP (CXADR like cell adhesion molecule)
- IFIT2 (interferon induced protein with tetratricopeptide repeats 2)
- IQCJ-SCHIP1 (IQCJ-SCHIP1 readthrough)
- IFIT3 (interferon induced protein with tetratricopeptide repeats 3)
- RPL23 (ribosomal protein L23)
- RABGEF1 (RAB guanine nucleotide exchange factor 1)
- PSD3 (pleckstrin and Sec7 domain containing 3)
- COL5A1 (collagen type V alpha 1 chain)
- EXT1 (exostosin glycosyltransferase 1)
- RPL31 (ribosomal protein L31)
- INTS6 (integrator complex subunit 6)
- ZSWIM6 (zinc finger SWIM-type containing 6)
- SEMA5A (semaphorin 5A)
- SDK1 (sidekick cell adhesion molecule 1)
- BMPR2 (bone morphogenetic protein receptor type 2)
- WSB1 (WD repeat and SOCS box containing 1)
- ISG15 (ISG15 ubiquitin like modifier)
- RPS6 (ribosomal protein S6)
- PDLIM5 (PDZ and LIM domain 5)
- AHRR (aryl hydrocarbon receptor repressor)
- DGKI (diacylglycerol kinase iota)
- KCNQ5 (potassium voltage-gated channel subfamily Q member 5)
- ENO1 (enolase 1)
- SPARC (secreted protein acidic and cysteine rich)
- RIGI (RNA sensor RIG-I)
- TIMP1 (TIMP metallopeptidase inhibitor 1)
- IFIH1 (interferon induced with helicase C domain 1)
- OXR1 (oxidation resistance 1)
- RPL19 (ribosomal protein L19)
- ASPH (aspartate beta-hydroxylase)
- NAALADL2 (N-acetylated alpha-linked acidic dipeptidase like 2)
- RPS13 (ribosomal protein S13)
- CD44 (CD44 molecule (IN blood group))
- CD55 (CD55 molecule (Cromer blood group))
- RPS27 (ribosomal protein S27)
- EGR1 (early growth response 1)
- CYP1B1 (cytochrome P450 family 1 subfamily B member 1)
- RACK1 (receptor for activated C kinase 1)
- C1S (complement C1s)
- OASL (2'-5'-oligoadenylate synthetase like)
- CCL5 (C-C motif chemokine ligand 5)
- RPL9 (ribosomal protein L9)
- DHRSX (dehydrogenase/reductase X-linked)
- S100A9 (S100 calcium binding protein A9)
- C3 (complement C3)
- RPS14 (ribosomal protein S14)
- OGDH (oxoglutarate dehydrogenase)
- PTK2 (protein tyrosine kinase 2)
- AGAP1 (ArfGAP with GTPase domain, ankyrin repeat and PH domain 1)
- RSAD2 (radical S-adenosyl methionine domain containing 2)
- CCND1 (cyclin D1)
- RPL12 (ribosomal protein L12)
- HS6ST3 (heparan sulfate 6-O-sulfotransferase 3)
- MRC2 (mannose receptor C-type 2)
- CALD1 (caldesmon 1)
- XYLT1 (xylosyltransferase 1)
- IL1RAPL1 (interleukin 1 receptor accessory protein like 1)
- SOX5 (SRY-box transcription factor 5)
- FGF13 (fibroblast growth factor 13)
- RPL34 (ribosomal protein L34)
- HIP1 (huntingtin interacting protein 1)
- COL6A1 (collagen type VI alpha 1 chain)
- CUX1 (cut like homeobox 1)
- SPMIP6 (sperm microtubule inner protein 6)
- SEPTIN9 (septin 9)
- LOC102724023 (glutamine amidotransferase class 1 domain containing 3B)
- LAMC1 (laminin subunit gamma 1)
- CALR (calreticulin)
- PRH1 (proline rich protein HaeIII subfamily 1)
- LRRC23 (leucine rich repeat containing 23)
